Mouse inguinal fat 5 months vs 24 months GSE25325 aging:280
Mus musculus, Enrichr library Aging Perturbations from GEO

Study: GSE25325
Set type: genes differentially expressed between older and younger samples
Resource: http://www.ncbi.nlm.nih.gov/geo/

Up-regulated or higher (324):
Kdm2a, Pnpla3, Rps14, Cox6a1, Sncg, Snhg18, Rps24, Hsd17b4, Klf9, Bgn, Ifitm2, Ifi27, Serinc1, Cd300lg, Rhob, Sspn, A130038J17Rik, Slc25a10, Lbp, Gstm2, Hp, Crip2, Anxa2, Ndufv3, H2ac19,
Tmem205, Fcgrt, Egfl7, Tmem184b, Tbca, Rplp2, App, Apol6, Hnrnpl, Rps11, Elob, Cdo1, Erdr1x, Ptms, Sod2, Gpihbp1, Polr2l, Atp6v1b2, Scd1, Aqp1, Cd93, Vegfb, Serpinf1, Sh3bgrl3, Rps12,
Lep, Col6a1, Rps29, Plpp3, Cyb5r3, Sdr39u1, Sav1, Tmsb4x, Cyb5a, Tmem43, Hsp90b1, Trp53inp2, Tmem45b, mt-Cytb, Psmd1, H2bc9, Htra3, Psap, Mtch1, H6pd, Acsl1, Col4a2, Bcl9l, Ubb-ps, Rgcc, Ces1d,
Lpl, Ca3, Dolk, Mt1, Col5a1, Gpx3, Zfyve21, Cdsn, Triap1, Ubg, mt-Co2, Plin4, Nupr1, Grn, Rbm28, Ly6a, Degs1, Gabarap, Col15a1, Pon2, Retnla, Loricrin, Glrx5, Mylk, Ifitm3,
Olfm1, Adipor1, Glb1l2, Sparc, Hibadh, Dctn3, Myl6, Ctsb, Cstb, Tuba1a, Carhsp1, Higd2a, Lrg1, Ccdc80, Nrp1, Acbd4, Igfbp5, Lgals3bp, Ywhab, Dpt, Nnmt, Lbh, Reep5, Rras, Mmd,
Ech1, Sec61g, Rragc, Cavin1, Cox6b1, Psme3, Rab5c, Iscu, Klf2, Tmem120a, Gsto1, Pf4, Nnat, Lims2, H2bc4, Palmd, Cldn5, Sod3, Ak3, Reep3, Syp, Tspo, Cst3, Jtb, Dram1,
Cd1d1, S100a8, Aebp1, Acadm, Comt, Tenm4, Rhbdf1, Serpina3c, Serpina3n, Ttc7b, Elovl5, Cavin3, Tomm6, Krt10, Tax1bp1, Ecm1, Cd59a, Prelp, G0s2, Bbln, Fth1, Rabac1, Sec13, Ilk, Igfbp4,
Ghr, Krt17, Timp4, Sult1a1, Atp6v0a1, Gpt, Slc25a5, Nedd9, Col1a1, Ptprb, Mgll, Acta2, Esam, Maged1, Blcap, Rnf187, Aip, Dgat2, Actn4, Slc7a10, Tpm4, Akr1a1, Ckb, Pnpla2, Fscn1,
Mmrn2, Lce1m, Anxa5, Atf5, Ormdl3, Prkar2b, Slc25a1, Mrps6, Capns1, H2-D1, Ldha, Hipk2, Eif4ebp2, Gpx4, S100a11, Hsd11b1, Tle5, Rps27l, Pcolce2, H2bc11, Mocs1, Dbi, Bscl2, Lgals1, Tubb4b,
Serping1, Col4a1, Rnf10, Wbp2, Slc6a13, Trf, Ralbp1, Rpl41, Depp1, Pabpn1, 2610016A17Rik, Col6a2, Rtl8a, Tmsb10, Cyb5b, Krtdap, Mgp, Grina, Anxa6, Npr3, Mocs2, Mfge8, Dmkn, Tecr, Apoe,
Hspg2, Nfix, Mlf2, Fkbp8, H2bc6, Loxl1, Selenow, Pygb, Abhd17a, Atp5mc3, Emp1, Prkaca, H2bc7, Tmem259, Mest, Cd151, Cdr2, Oxct1, Timp2, Lmo4, Dusp1, Lrpap1, Lpgat1, Cav1, Tmbim6,
Cavin2, Neat1, Aurkaip1, Cebpb, Ergic1, Gnai2, Igfals, Krt14, Cd47, Vldlr, Rpl28, Mknk2, Zfand3, Cox6c, Pim3, Gltp, Lhfpl2, Nadk, Ltbp4, Nfe2l1, Serpinh1, Prdx5, Slc27a1, Rab3d, Tuba1b,
C4a, Eno1, Cops9, Phlda3, Cmip, Cd74, Ly6e, Tmem234, Arl6ip1, Vegfd, Cidec, Adipoq, Scaf1, Angptl4, Gja1, Ginm1, Ctsa, Ppic, Slc24a3, Mmp2, Atp6v1e1, Nedd8, Sod1

Down-regulated or lower (276):
2310033F14Rik Acta1 Actb Actn3 Adissp Adss1 Ahnak Alas1 Aldh6a1 Aldoa Ampd1 Amy2a5 Anapc5 Aoc3 Aplp2 Arhgef3 Arpc3 Arpc5 Asb2 Atp2a1 Atp5f1b Atp5f1d Atp5mf Atp5mg Atp6ap1
Bag1 Btf3 Btg1 C2 C3 Ccl19 Ccl21a CCL21C Ccl5 Ccl8 Cct4 Cd209b Cd3d Cd3e Cd3g Cd52 Cd79b Cd8b1 Ces1f Cfd Cfp Chchd1 Chchd10 Chpt1 Chst1
Cidea Cish Ckm Ckmt2 Clec2d Cmya5 Cops6 Coro1a Cox5a Cox6a2 Cox7a1 Cox7a2l Cox8b Coxfa4 Ctsh Cyba Cytip Ddit4l Des Dnajc15 Dok3 Eef1a1 Eef1a2 Eef1g Eif3d
Eif3f Eif3i Eif4a2 Eif4ebp1 Eno3 Etfb Fabp4 Fam78a Fcmr Gapdh Ggnbp2 Gimap6 Glycam1 Gm10029 Gm12816 Gm4832 Gm6548 Gm6988 Got2 Gpx1 Gpx8 H2-Aa H2-Ab1 H2-Eb1 H2-K1
H2-M2 H2-T23 H2ac7 H3f3a H3f3b Hadhb Hba-a1 Hbb-bs Hbb-bt Herpud1 Hint1 HIST1H2AP Hrc Hsd17b8 Hspb6 Hspb8 Idh3g Ifi27l2a Il4i1 Irf2 Itpr1 Klhdc2 Klhl6 Laptm5 Ldb1
LOC100041504 Luc7l3 Lum Ly86 Lypla2 Lyz1 Lyz2 Maf1 Mast3 Matr3 Mb Mbnl1 Mcl1 Mcrip1 Mgst1 Mif Mrpl17 Mrpl2 Mrpl23 Mrpl42 mt-Atp6 mt-Nd4 mt-Nd4l Mup2 Mup6
Mybpc2 Myh4 Myl1 Mylpf Myoz1 Mzb1 Ndufa10 Ndufa3 Ndufa5 Ndufa6 Ndufc1 Ndufs4 Ndufv1 Ndufv2 Oat Oaz1-ps Orm1 Park7 Pde4dip Pdia3 Pdlim3 Pfdn5 Pfkm Pgam2 Pgm2
Pi16 Pip4k2a Poldip2 Ppp1r3c Ppp2ca Ppp3cb Prkd2 Prr13 Psma4 Psma7 Psmb8 Ptp4a2 Pttg1ip Pvalb Pygm Rap1b Rn18s Rnaset2b Rnpepl1 Rpa1 Rpl12 Rpl18a Rpl23 Rpl24 Rpl26
Rpl27 Rpl29 Rpl3 Rpl31 Rpl32 Rpl34 Rpl35 Rpl36al Rpl39 Rpl3l Rpl9 Rpn2 Rps15 Rps16 Rps19 Rps2 Rps21 Rps25 Rps3 Rps5 Rps6 Rps7 Rps8 Rps9 Rtn2
Ryr1 S100a1 Samd9l Sar1b Sash3 Satb1 Sbk1 Scamp2 Selenop Sell Sem1 Sema4a Sfxn1 Slc1a3 Mup1 Slco2b1 Smarcd2 Snrpd2 Snrpd3 Spop Stk17b Suclg1 Sumo2 Syvn1 Tap2
Tcap Tcea3 Thrsp Tmem176b Tmem200b Tmod4 Tnnc2 Tnni2 Tnnt3 Tpm2 Trap1 Tubb5 Txnip Uba7 Uqcc2 Uqcrc2 Uqcrh Use1 Vcp Vdac1 Vdac3 Xbp1 Zcrb1 Zeb1os1 Zfp36l1
Zyx
